Organism: Homo sapiens
Source: Harmonizome dataset NIBR DRUG-seq U2OS MoA Box Gene Expression Profiles (part 1 of 2)
Set type: drug perturbation
Association: gene-drug perturbation associations by differential expression of gene following drug perturbation
Measurement: gene expression by RNA-seq

Increased expression (1553):
RPLP1, CD300LB, RPL8, RPLP2, SERF2, RPS2, TMSB10, SMIM24, RPL27A, NME1-NME2, ID1, SZRD1, RPS11, RPS19, SH3BGRL3, TIMP1, RPSA, UBA52, RPLP0, RPL12, DRC7, RPL18A, RPL19, COX6B1, RPS3,
RPS18, RPS28, RPS12, RPS21, RPS4X, OST4, RPL32, RPS9, RPS5, BUD31, GNAS, RPL15, EEF1D, AVPI1, CCT4, ELOB, CDPF1, RPS10, TRMT112, RPL3, RPL36, RSL24D1, RPS20, MZT2A, SLC3A2,
MZT2B, RPS15, NBEAL1, YRDC, OSER1, VGF, RPL35, FTH1, TMA7, FDFT1, PFN1, C19orf53, FTL, SLC25A39, ATP6V0C, RPL29, RPL28, RPS17, GDF15, RPL38, PCBP1, RPS16, TOMM5, RPL37, RPS24,
MYL12B, NME2, PPP1R15A, SF3B5, TPT1, PPP1R14B, SELENOW, RPS27A, UQCRQ, RPL4, RACK1, RPL9, RPS13, RAB5IF, GUK1, RPL13A, OAZ1, TAGLN, S100A9, MDK, GSTP1, S100A2, RPL26, FKBP1A, NR1D1,
RPL10A, RPL27, FAU, NENF, POLR2L, COX6A1, HNRNPC, CAVIN1, BCL2L1, CYP4F3, SNU13, DDOST, LY6E, RPS8, S100A6, PFDN5, MAFF, PHLDA3, RPL30, POP7, CSRNP1, MYL12A, CD59, RPS23, FRG2C,
RPL36AL, C19orf33, ATOX1, SSR4, PRDX1, SEC61B, COTL1, COMMD5, HCFC1R1, RPL31, GPX4, NPC2, SNRPD2, EEF1B2, EEF1A1, RPS6, CTSB, P4HB, TMEM147, PFDN2, GPX1, TMED10, NADSYN1, GABARAP, RPL23,
SSR2, ATP5F1E, ATG101, MYCT1, SPARC, BEST1, CST3, RPL35A, MYDGF, RPL23A, RPL14, BEX2, MYL9, CYB5R3, MRPL13, CCN2, TAF7, PPIB, S100A10, UQCR10, ABL2, TMBIM6, CEBPB, PSMD2, ITGB5,
RPL11, MDH2, SF3B6, NFKBIA, PLK2, CD81, DAND5, COX4I1, APRT, FOSL1, ATF4, UBL5, SLC25A6, RPL7, PTP4A1, AEN, IER5, PRDX5, RPL7A, NXT1, COX8A, RPS3A, RBM39, NDUFS5, RPS27,
TMED3, GRB2, SNF8, LARP6, ZMAT3, SERTAD1, COX7C, NCBP2AS2, SYF2, NOP10, RPS29, MED28, NR4A2, HLA-B, CHMP1B, RBM4, UQCRFS1, MAFK, MCL1, SFTPA2, ERGIC3, EIF3K, VIPR2, PHPT1, EIF3H,
GADD45A, PIM3, EGR2, SELPLG, IRF2BP2, RPL22, YBX1, SLC25A3, COLEC12, NME4, B2M, DPH3, AHCY, IER3, JUND, STX3, ROMO1, SESN2, RPL18, IRAK1, RPL39, LSM4, NDUFB2, GASK1B, HNRNPL,
NUPR1, TPM2, TSPO, BUD23, BAG1, RPL37A, ZNF574, TMED9, FRG2, RSRC2, PIGT, UBTD1, EIF3L, BBC3, TRIAP1, HIGD2A, SCAND1, PURB, ATP6V0E1, DCDC2C, ATP5MC2, UQCR11, PELO, RANBP1, ZNF394,
HLA-C, GPAA1, POTEF, CTTN, FNIP1, COL4A2, ZFPM1, RPN1, TAGLN2, ANKRD40, EIF3C, PPP3CA, PLAUR, OVGP1, COBLL1, ZKSCAN5, RRAD, KRT10, DDIT3, HRNR, IER2, RHOA, UQCRH, TUSC2, ABT1,
SERPINE1, BCL7C, POLR2E, EEF1G, S100A11, MTPN, ARC, FAM185A, ELOF1, ZNF622, EIF3F, CLTB, MED9, VEGFA, METRNL, DUSP7, ARPC1B, TNFAIP3, TMEM127, CCDC142, MAGEA3, CCDC51, CLIC1, NDUFB11, TMEM115,
PEX39, SNAPC2, UFD1, PHLDA2, CCDC12, HMGA1, VIM, VPS18, TUG1, LIMK2, EFNB1, MIDN, NDUFA3, MIMS1, ZNF668, CD320, LMAN2, UBE2R2, SH3BP5L, CDK2AP1, TIMM8B, PPP2CA, PCF11, PPDPF, PDIA6,
AKT1S1, HLA-A, CD63, TXNDC5, CD99, SLC2A3, TWNK, SELENOM, ANXA2, YWHAG, COMMD1, BRD2, GADD45B, PTGS2, ATP5MG, MMP9, LCE1C, LGALS1, RPS26, PPP1R18, RNF7, MAP1LC3B, RPS25, NME1, NDUFAF8,
C5orf46, ZFP36L1, ZNF90, SELENOH, ADPRHL1, RPL36A-HNRNPH2, BYSL, ITPRIP, BLOC1S1, BHLHE40, ZNF263, AP2M1, KCNMA1, SPRED2, SLC25A5, CALR, BFAR, KTI12, RPL5, MAP1LC3B2, CAPNS1, DR1, WDR43, FLCN, CREBRF,
LLPH, TOMM22, PEBP1, ZNF16, MT1H, GRHL3, ING1, FOS, TNFRSF10B, COQ4, LINC02762, CHCHD2, NECTIN2, ARPP19, TOR1AIP2, SERTAD3, HOXC13, CD151, NOP16, ENSA, COX14, RPS15A, BTG2, NAB2, SRP14,
RBM15B, KLHL21, FOSL2, FOXM1, PCID2, RPL34, RPL6, CCDC85B, HINT1, CLU, FOXK1, ZCCHC3, NECTIN4, TXNDC17, PI4K2A, DBI, XAGE1A, PHF23, C12orf57, DERL1, BCAP31, RGS16, GJB3, METRN, BANF1,
MAD2L1BP, IQGAP1, SMCR8, COG3, SDE2, C1QL1, RPL41, CALU, SLC25A38, IP6K1, HSPA5, APLP2, MAFG, CD44, CALM3, CCN3, PLEKHB2, SRSF8, OCIAD2, ATP5MF, RBBP6, ATP5ME, ZNF384, SERTAD2, CEBPD,
SPTAN1, PRELID1, EIF1AD, MAPRE1, ATP5MC1, ANAPC1, NDUFB8, NDUFA13, PRPF40A, NR4A1, FBL, TAF10, TLE5, NBDY, TRAPPC2L, JSRP1, RAD51C, PPP4R3A, ATRAID, SLC61A1, GNPTG, BHLHE41, FST, MSMO1, LDHB,
BSG, ZNF207, FIS1, SPANXB1, C8orf33, MT2A, RTL8C, ZNF134, SND1, TRMT10C, EXOSC4, PGP, TOMM7, RND3, SPHK1, EPHA2, PABPC1, CUTA, BCL10, PRCC, NT5DC2, FAM32A, ARF6, FASTKD5, ADM,
COQ10B, GPR87, HNRNPA0, UTP3, SFSWAP, PHF5A, RAB7A, SDHAF1, ALKBH5, NHP2, RAB11A, EVA1A, LAMP1, CLEC11A, SMPD4, RPUSD2, PROSER1, RBP1, NSMCE3, SNX5, TMEM219, SMDT1, ZNF432, RPL22L1, TERF2IP,
ZNF548, EPC1, SUPT4H1, NDUFC2, TBCC, COXFA4, PRDX4, TRIM32, AREG, FKBP1C, INAFM2, TM9SF3, EAF1, KISS1, SPATA2, IFITM2, NEDD8, ETS1, MYL6B, QSOX1, ZNF410, ZNF792, IGFBP6, B3GNT2, GRPEL1,
ARL5B, PAGE2B, PRDX2, ZNHIT2, FXYD5, DCXR, ERP29, SNIP1, TMEM54, TMEM258, GPR137B, PLOD1, SSU72, LRRC59, ADNP2, DEDD2, HEXA, SRSF2, EMC10, KLF11, RABAC1, ITM2C, ZNF791, VEGFB, ATF3,
FIP1L1, UNC119B, NDUFB9, TUSC1, MXRA7, NDN, TEF, ADO, FLII, VPS11, LGALS3BP, RPL10L, VAT1, COX5B, COX5A, RPS7, SMIM13, CPEB4, OSTC, SMNDC1, IER5L, ZNF841, E2F6, RSRP1, FEM1C,
ILRUN, COLEC11, UPF3A, ETV3, MIB2, ITPRID2, PMAIP1, YTHDF3, DYRK3, NUTF2, JMJD8, BTG1, COX6C, DCAF12, KLK6, ZBTB11, LENG1, SLC30A1, PCIF1, VTI1B, TENT5A, WWC3, MPHOSPH10, RRAGC, NTNG2,
TMEM11, SETX, MED26, MBOAT7, BTN3A3, FOXN2, LUZP1, SAV1, PLEKHF1, AJUBA, CYP4F2, DHCR24, TYW2, ZIK1, GPRC5C, ZNF703, CHTOP, CREBZF, EIF1, GRN, PPIA, MYL6, CKAP4, MSL1, PGK1,
PCSK1N, DOHH, WSB2, FBLN1, TP53, JMJD6, GAPDH, HSBP1, MRPL54, WTAP, C1orf52, GTF3C4, PPP1R15B, CTDNEP1, AKR1B1, SPRY2, RAB21, C1orf122, CHPF, MED19, NDST2, ZG16B, VPS72, SYS1, DDTL,
ZNF35, EID2, TXN2, IFITM3, KRTAP19-5, CRKL, RPN2, YTHDF2, GGNBP2, MAGEA12, CCND2, PLK3, CCNL1, SART3, GNA13, TIMM10B, NEFL, CDC42, GPALPP1, ZNF350, SLC25A25, MRFAP1, ZNF579, PCNX4, DAZAP2,
ZNF79, TIMP2, NDUFA11, RNF26, RNF41, MYT1, MLEC, ARL14, KRT17, FOXO1, NDUFB7, ZNF594, MAPKAPK5, SAA2, BAG5, MFGE8, MIURF, TM7SF3, ZNF416, GET4, HNRNPF, GPATCH3, NAIF1, SOX8, ATXN7L3B,
AP3B2, MRPL4, INSIG1, SERPINA1, ANXA5, FAM174C, SRRM5, AKAP17A, PPIC, KLF3, NAXE, ZNF844, STAT3, DGCR6L, YJU2, RNF6, NAT16, NDUFS6, POC1B-GALNT4, IP6K2, PAFAH1B2, GRPEL2, ATP6V1G1, EID1, ZNF26,
CIB2, SPANXA1, ALYREF, RAMACL, DRAP1, MKRN3, RRAGA, BTG3, HAPLN3, FJX1, DNAJB9, TMUB2, SAT2, AMOTL2, ARPC2, BRD1, BRIX1, MED13, ST3GAL1, C1orf174, SRSF4, INO80D, GPC1, FIBP, LOC102724428,
IFI27L2, B4GALT2, ZNF383, BRF2, ZNF142, FIZ1, PHAX, FAHD1, RARA, BNIP1, FOXA2, CHST3, CNOT7, SERINC2, SELENON, SOWAHC, SLC25A44, TSPYL1, DUSP12, HEBP2, SCG2, TFIP11, ZNF256, MSL2, NUDT1,
BRD4, ACBD3, TNNT1, ZBTB6, RIMKLB, APMAP, LAMC2, SLC31A2, DENND10, HTR1D, TIMM8A, KLHL42, RBM38, FBXW5, EGFL7, MAZ, MGAT4B, TSSC4, LRRC58, MFSD2B, SLC9D1, PROCR, TGIF2-RAB5IF, ZNF428, ENO1,
COL6A1, PARK7, CHST14, CRK, PPM1D, LAPTM4B, RMP24, VSTM1, PPTC7, POLR2J3, PLIN4, DUSP8, MCRIP1, IGFBP7, CD68, EIF5AL1, SLC35A2, PHF12, RBM3, SURF6, ZNF597, CNPY2, CTSD, SERPING1, MRPS30,
SUPT7L, RFLNB, ELL, SSR3, TWSG1, CSF1, RTL8A, ASB7, DUSP10, MEX3C, WBP11, PUM1, PRKAB1, ZNF420, URGCP-MRPS24, PCGF1, LRATD1, CYTL1, MUL1, PDIA3, HSPA14, HOXA7, HOXA5, POLR2F, MARVELD1,
MECP2, TOPORS, KDM5B, UBE2G2, PANK2, RCN1, CDH2, GGH, DYNLL2, NUDT11, GALNS, DUSP2, TIMM22, ATP5PO, PPP2R3C, SPTY2D1, CDKN2AIP, NUFIP2, TUSC3, KBTBD4, AGPAT5, SLC25A24, YOD1, ZNF628, AGBL5,
ZNF211, KRT7, FURIN, SLC6A6, ANKRA2, SPCS1, HRAS, SRRM1, SON, PRPF39, TCF25, SCG5, FEM1B, ZNF57, ARF5, ITGA3, RNF19B, SUSD6, PLEKHM1, ZSCAN21, BIRC3, LOC112694756, CCDC184, YDJC, ZBTB21,
ELOC, MOGAT2, FASN, RBM15, FBXW7, KLF5, RAB4A, PXDN, APP, PAGE2, MRPL11, C6orf15, MMP2, ZSCAN9, NDUFAF4, TAF1D, SDF4, CNOT6, SMIM15, SLC25A23, MRPL53, PDS5A, WDR83OS, SIAH2, HBA2,
PTPRK, NACA, AXL, MRM3, PIGW, SLC2A14, DUSP14, CIPC, MRPS35, CNPY3, ARHGAP9, UBXN11, SACK1G, PRPF38B, COLGALT1, CYSRT1, CDK9, SOCS4, LRRC75A, MIA, ZBTB2, ITM2B, ZFAND2A, HOXA11, TMEM198,
HES6, SS18L2, ATXN7, MAPK7, PJA1, RPS6KB2, RIOK3, ZNF616, ZNF699, INF2, PIGC, PLP2, DDX28, BANP, MSANTD3, RRM2B, MSX2, S100A13, ANKRD44, CFAP20, ZNF281, SPPL2A, CSAG3, MRM2, COA6,
SEC61A1, OBI1, COPS9, SHC1, LRP10, GCNA, TINF2, PPP4R3B, ZNF669, MSANTD4, RAP2B, CCNT1, MRPL41, MOCS3, ZNRD2, PSMA3, SSR1, TMEM106C, ZNF584, COG1, SRPX, YWHAB, SETD5, PNRC1, ATP6V1D,
ARID1B, PSMB3, WIPF2, FLNA, NHSL2, STMN4, CRTAP, NLRP9, LRPAP1, TOB1, PURA, RAB1B, PSME3, FAAP20, TOX4, FKBP8, APOE, TECR, ZNF3, SF3B4, NPDC1, EXOSC6, CCL3L1, PTRHD1, KBTBD2,
CLK3, IREB2, ZNF317, SALL3, SOD1, ZNF460, FZD8, SUPV3L1, RBM7, PSMB4, PTK7, RCN3, EFEMP2, ZC3H12A, CXADR, IL6, ERCC6L2, BLOC1S2, ASB8, TMEM185B, BDNF, MDM2, ANKRD10, PABPC4, SUMO2,
ZNF24, PSME1, MON1B, ZNF830, CDK12, TBX3, TCN2, KLF16, RSPRY1, RLIM, MFAP5, ZNF561, ZBTB7B, DHX38, STK16, AOX1, SMIM10L1, RCAN2, ATP5MC3, DMAC1, RLF, MED21, WDR47, PRR3, KRTAP2-3,
SMPD1, ZNF200, MRPL48, DUSP5, TSPAN4, FZD5, HNRNPH2, TIGD6, AEBP1, ZBTB5, PROX1, ZDHHC6, SNX22, REST, SIN3A, RRS1, TUFM, POLR1D, FRS2, GLIPR1, STK35, TMEM41A, ZNF226, CCDC124, ZNF570,
POLR2M, DNPH1, NR0B1, AKAP8L, VPS37B, NKIRAS2, ZNF470, TSTD1, SDC4, CCDC59, EN2, CLDND2, ZDHHC2, ZNF219, COPZ2, KDELR1, RAB11FIP5, ENC1, MRPL51, ZNF426, BLCAP, GALNT2, SUMF2, SERPINB7, NOM1,
NDUFA10, NOMO2, TMEM256, CPEB2, CPSF7, RASGRP4, CALB2, SIRT1, KANSL2, AMMECR1L, IGHMBP2, PARD6B, MAST4, TP53INP1, RPL17-C18orf32, KLF10, TMSB4X, XRCC6, COL6A2, SH3BP4, UBXN6, VCPIP1, SHLD3, CCNT2, MRPL32,
ANTXR1, UNCX, WHRN, KCNK1, REV1, ADIRF, ZNF180, GFOD2, BTBD10, CBLL1, ZKSCAN4, UBAP1, TAF3, ZBTB9, MRPL36, WDR81, ZDHHC5, HOXB7, GPNMB, SMAD7, SREK1IP1, BACE2, PDIA4, BICD1, RCAN1,
AK2, PHB2, CAND1, RAMP2, PKM, LSG1, ANKH, LAGE3, ZNF358, NFYA, PRDM4, FKBP10, SERPINE2, VKORC1, HECTD1, HYOU1, CTSZ, TRAF6, SBDS, GNG4, ATP1A4, VMA12, ERH, PRMT2IP, NIP7,
WDR33, TMED7, RPL21, FBXO33, CSTF2T, EGR1, GRWD1, DDX39B, RHOG, COL4A1, HSD17B4, HOXA1, SLF2, PDE12, PTP4A2, SCARB1, C2orf68, CETN2, DDX24, CES2, TMEM158, SOCS5, NAB1, TAPBP, VPS51,
MAN2B1, FZD1, PANX1, LRRC14, BMP2, ACTG2, ATP5PF, KMT2E, TCEAL9, MUC2, STX6, MGST3, SPPL3, PPT1, TRIB1, ZFX, PLCXD2, CREG1, LRRC8A, SRSF1, NEK8, ABHD17B, DSE, ZNF296, PEPD,
MICB, COX19, DUSP16, ING3, CTSA, MFAP1, ZNF761, POLE3, NEU3, MRC2, CDH13, TOR4A, TOGARAM1, RUNDC1, ZNF12, RBM22, MGAT5B, SEZ6L2, ZFP36, GPR3, RBM48, SOD2, TMEM107, ZNF45, BLOC1S4,
CD9, SEM1, ECHS1, RAB8B, HELQ, ATXN1L, INKA2, ARMCX1, NDUFC2-KCTD14, ZFP30, B3GALT6, PYCR1, TMEM183A, POLR2I, QDPR, LRFN4, EI24, FIBCD1, C12orf75, TIMM10, CARD11, ATP6AP1, NSG1, RPS14, DUSP11,
PPP2R2D, MORC3, RUFY2, A2M, CNBD2, LGALS3, SUGCT, SQOR, ZNF304, GOSR2, TATDN2, SPANXA2, ZNF441, MCFD2, CCNB1IP1, PCSK7, BICD2, DCUN1D3, SLC25A36, TIMM29, TPRG1L, SLC39A1, ZNF212, C1orf216, METTL26,
TBCB, CFH, RSPH3, RNF139, TMEM59, C11orf68, M6PR, KCNJ12, TMEM167B, NDUFB1, DEFB118, F2R, MYO1F, ZNF620, SLC6A4, KLF9, MEX3D, ADGRA2, PFKL, SINHCAF, ZNF227, TPGS2, NFIL3, YIF1B, COG8,
NR3C1, TMEM179B, PRRC2B, PAEP, MAGEA6, WWOX, PTPRN, ZBTB34, SIPA1L3, KLHL18, ASB6, NPPB, TMED4, TMEM184A, GRAMD1A, TLNRD1, ZNF473, ADAM15, POFUT2, TMEM123, BLOC1S3, MRFAP1L1, CNNM2, LSM3, RSBN1,
DCD, YPEL5, WEE1, FBP1, TCERG1L, PRMT6, PELI1, MFAP2, EDEM1, ZNF607, CSTF1, ZFP91, TIMM13, FSTL1, SEC61G, CBX4, PTRH2, AURKAIP1, LSM12, EZHIP, NUFIP1, LTF, ZNF75A, ASAH1, UAP1L1,
TAF2, BCL2, ID2, IL24, TRAM1, FANCM, OVCA2, KAT6B, LIF, TXNL4A, ERVK3-1, SGK1, ARGLU1, EIF4G3, TGOLN2, CAMTA1, PLAGL2, C3orf38, ZNF805, KLF6, IL32, CANT1, OLFM1, CAPZA2, TET2,
HAPLN1, NOP53, ZBTB3, EDN1, OLFML3, DPH2, NAA38, PIGL, EPM2AIP1, G6PC3, KRT8, ZNF707, RNASEK, SETD1B, TRIML2, COPE, MRPL23, NRIP1, CRELD2, EID2B, CHID1, ZBTB7A, COX7A2, RSL1D1, GANAB,
COMMD6, ZNF550, SRCAP, PARP1, FBXO5, ATP6AP2, UQCRHL, ZNF17, MAP3K9, TMEM248, CREB3L2, TK1, ZNF765, IFFO2, ZSWIM6, YWHAE, EMP3, SLC38A2, PPP2R1A, DDA1, ERV3-1, UBA5, DPP7, KIN, ZNF322,
HRK, EPN1, ARL6IP4, EIF3I, NDUFAB1, DNPEP, TNFSF9, MOGAT1, EDARADD, TMCC2, SCARA3, FN1, DDX20, MAGEF1, CD164, RPS6KA4, COX7B, PAIP2, TXNIP, ACADVL, RNF185, TRAF7, ZNF547, CGAS, SURF1,
S1PR4, PRKCSH, RNASEH2A

Decreased expression (3181):
UBE2C, DHRS2, TUBG1, KRT80, JPT1, DTYMK, TRIP6, RRM2, TUBB4B, MRPS11, CARD19, TAF11, TUBB6, RANGAP1, PDXK, RTCB, PMM1, UBE2I, PSMG2, SMAD3, TPM1, CDC20, KIF2C, HSPA8, UBE2J2,
GTF3C5, SMARCB1, DNAJB2, USP22, PDLIM4, MKNK2, IL18, MAPK1IP1L, CCDC102A, LRRC20, FLYWCH2, CPA4, PLEKHJ1, GLS2, ARHGEF39, PKIG, CIRBP, TANK, POC1A, ZCCHC17, NAP1L4, KIFC1, NR2F6, SUPT20H, SPECC1L,
CALM2, BOK, TACC3, DDX5, HSPA1A, TUBA1C, TOP2A, CDC16, MAP7D1, STX5, DCTN2, TIMM44, FARSA, AKIRIN1, MRPL14, PPP1R13L, PPM1G, KLHDC2, DUS2, MLF2, CPSF4, MCM3, CCNQ, STRADA, ZNF749,
DVL1, ZFPL1, SYTL1, MAPKAPK2, TNS3, UBXN1, C19orf81, SCYL1, VAC14, GSDMD, PDLIM7, CENPM, TOM1, UBE2K, LCMT1, RHNO1, STARD3NL, PDZD2, AURKA, LSM2, MRPL58, GRSF1, PRPSAP1, MTMR14, ZCCHC24,
CLPTM1L, SRI, LSM10, BIN3, RXYLT1, RING1, DHX30, AURKB, NIPSNAP2, SYTL3, NUDT2, POLDIP2, FBXO9, ESRRA, PSMD3, ARVCF, YEATS2, C15orf61, CSK, NUDC, METTL23, ERCC3, SAFB, RPUSD3, CSDC2,
HJURP, TTF2, NDUFS2, POLA2, MTHFD2, SLPI, PPIL1, HNRNPAB, FAM168B, CYBC1, MELK, PPM1F, DDX56, ARFGAP2, SPATS2, TTPAL, AHSA1, HDAC7, FAM20C, ZMAT5, SMG9, VPS25, SAMM50, GRIPAP1, WIPF1,
SNX8, DENR, PEF1, PQBP1, MRPS18B, CCNI, STX16, ARPIN-AP3S2, VDAC2, TMEM222, MAPK12, RABGGTA, BCL2L12, PINX1, MRPS6, MKS1, RNF115, SLBP, MVK, CDC45, CDC25C, ESPL1, ZBED4, RAD51, TTC1,
MAGEA11, CMTM3, SMARCD2, SQSTM1, AP1M1, SNRPA1, MICALL1, DCUN1D5, DSN1, CMAS, NCKIPSD, KIF20A, MIIP, KPNB1, FLOT1, GFM2, DNAL4, TUBB2B, DGCR8, ACOD1, PSMG4, TRAPPC4, ACOT4, NF2, PRC1,
ILKAP, RBFOX2, NSUN5, KIF4A, TPD52L2, VPS33A, VPS28, AP4M1, CLDN4, ARFGAP3, PSPH, LSM14B, SNRPA, XPO1, TEDC2, CKAP2L, POLR2J, MRPL30, NTHL1, VPS4A, HSPBP1, KAT8, ZMYND19, FAM111A, CCNB1,
CREB1, CDCA4, TRIM16, TEDC1, DTX2, LPIN2, MED22, TMEM126A, TBC1D13, PCLO, RACGAP1, SF3A3, MANBAL, CDCA2, DNTTIP1, CCNE1, CHAF1A, FRMD5, HDGFL2, ELP6, HNRNPD, FAM120B, FANCE, TNIP2, PSRC1,
XPC, RBM10, MCRS1, SNAPIN, POLR3E, SNRPB, CCT5, DYNLT1, ALKBH6, HDAC5, SARS2, CYREN, TULP3, CSE1L, HDAC2, TRMU, FBXW2, PSEN1, NRBP1, PYCR3, EEF1AKMT4, TRIOBP, CDCA8, RNF24, WWC1,
SLC29A1, HENMT1, MEAK7, POLR2A, TOP3B, EXOSC7, GNPNAT1, CKS2, UBAP2, SGTA, DLST, PRKRIP1, RNF216, TRAIP, EIF2S2, CNOT11, PLEKHG3, PIF1, RPP21, NUP98, IRF3, LDLRAP1, FAM114A1, RTF2, GGA3,
FRMD8, NAGK, UTP11, CDCA3, TMEM223, SUV39H1, ATXN2, AFG3L2, RNF5, ATP6V0B, EIF2S3, CMTM8, PARP2, SNRPG, RPP25L, TRAPPC3, EXOC3, ADRM1, BIK, NFYC, CCHCR1, MKKS, HYLS1, IDH1, LRWD1,
JPT2, DRC4, RBM23, HAX1, PPID, UBTF, SERPINB6, ALAD, MRPL55, ZNF346, RASGRF1, SLC25A4, CD70, ENO2, IMMP1L, KIF18B, PUF60, TXNRD1, KNSTRN, PRKAG1, DLGAP5, AP1M2, CIAPIN1, PHLDB2, ASPHD2,
PPME1, OGFR, BAG2, MRPL57, C17orf58, ARHGEF17, CCNB2, VPS45, IMPDH1, FXN, BUB1B, MCM6, C8orf76, SERBP1, ANXA7, NOSIP, THOC6, ARL6IP1, DMAP1, CUEDC1, THOP1, CSTF2, EIF3B, KLHDC3, PRPSAP2,
GALE, GTF2IRD1, CLMB, PAF1, AATF, CCAR2, FKBP4, NAT10, VRK3, LZTR1, ING4, KANK2, MED14, CBY1, CHCHD1, SELENOO, TRABD, CENPA, DYRK4, STRBP, RPAIN, TSG101, CIAO1, LRRFIP2, PITPNB,
NADK2, CCT2, PRPF6, ARFRP1, KIF5B, STAMBP, AKT3, SF3B2, UBE2O, MED27, MAGED1, APEX2, CCDC85C, EIF4A3, DPY30, POLR1B, MED10, UBE2Z, RAB15, PRAME, TNRC18, NME6, CEP131, CCNG1, VDAC3,
LAMTOR5, FBXO7, LUC7L3, LETM1, FAAP24, BCAT2, UNKL, MPST, OIP5, STAT6, CTNND1, YME1L1, XPO6, RECQL5, PLCD1, BRD7, CDC42BPA, NUP85, TRIP13, WASHC5, XRCC1, PHF1, SLC1A4, KRT75, BAIAP2,
BAX, PIMREG, TRIM37, PDE4A, ARHGAP1, DNAJA1, BCAR1, FASTK, SMC4, BRAT1, LFNG, TCHP, ARL8B, DLGAP4, DDX17, FUBP1, NIT1, XPO5, FANCA, SUN2, DENND4B, HDAC11, WDR5, MOV10, SREBF1,
ASH2L, DNAJC11, HAUS8, LMBR1, KANSL3, NCDN, SMTN, GINS2, STIP1, CTDSP1, CNN2, LYPLA2, CASP3, IQSEC1, ZNF706, PPIL2, PAQR4, FTSJ3, TGFB1I1, NCAPD2, ARHGEF40, TMEM69, IMMT, SKA1, MRPL46,
RECQL4, TRPV4, SEPTIN9, SPSB2, ZNHIT6, MORF4L2, KLHL12, TRIM44, CPSF6, AAMP, SLC26A6, HPS4, EPN2, USP25, LMCD1, MPLKIP, FANCC, NELFE, PITPNA, MED6, FOXRED1, PEX2, SPATA33, GNAZ, TTC31,
ITPKA, PREB, RBM28, ARHGEF19, DPH5, LRSAM1, NCBP1, ARMC6, AKIP1, SIRAL2, EIF5B, MFN2, IGSF9, TANGO2, LANCL1, E4F1, MCM7, PXMP4, SLC25A32, ZNF580, TUBA3C, DTNBP1, HNRNPU, ILF2, UQCC1,
RAB7B, MARK4, ELAVL1, NAA50, SYT17, SLTM, CKAP5, MRPL49, MADD, MALSU1, TAF13, DLL3, AMPD2, RBMS1, TRIM28, NDUFS1, MRPS5, ATAD5, TNIP1, SUOX, NPLOC4, PTPRA, WDR70, SNAP29, ALDH9A1,
MAP3K4, MRPS26, PES1, SMYD5, EEFSEC, MED4, RSAD1, RAB11FIP4, TPST2, SLC19A1, RNF166, GBA2, SPSB3, GNG5, KLHDC8B, CRLS1, CBFB, FNTA, CBX3, STRN4, POLE, FAM50A, RAP1B, MPHOSPH6, RAD51D,
DDX11, PTGES3, UBE2D3, RIPOR1, RIMS3, THOC5, ZNHIT3, ANAPC7, NDFIP1, RAD54L, NUB1, HDDC3, STAT2, SIK2, RHBDF1, NSMCE4A, CYB5B, DNAJA3, GATD1, DIMT1, RBL1, PKMYT1, CDC25B, CNDP2, PAFAH1B1,
RAB34, RBM8A, CXXC1, DHRS13, GORASP2, SNUPN, SLC1A5, ZFYVE27, CACFD1, NFATC2IP, RPP30, LZIC, DFFA, DGAT2, CDKN3, GINS4, AMPH, UBE2N, UBLCP1, BET1, DYNC1LI1, DAB2, TM9SF4, PPP5C, ECI2,
CDK1, COMMD7, KLC1, SYDE1, BABAM2, WNT6, PACSIN3, SRSF3, SDR39U1, ARMC1, IDH3A, SGF29, TRPC4AP, MTLN, SH3BP1, SWI5, TNFRSF1A, PARN, TTC23, PWP2, CCT6A, PLXNA3, IFT20, UBB, SEC23B,
RAP1GAP2, DEK, CCDC127, LIMS1, KDM1A, PICK1, PPP2R1B, MRPS9, PPFIBP1, VPS37C, ABCD3, CAPRIN1, ARHGEF10L, VAPA, SNX9, CREB3L4, OCEL1, MORF4L1, KATNB1, JTB, WDR18, DCBLD1, KRT15, ISCA1, PTTG1,
CUL1, MRPS10, CASP4, RNF34, GTPBP2, C8orf82, TUBD1, PRPS2, MPHOSPH9, ORMDL1, RTKN, PLCXD1, TMEM177, DPEP2, ZFAND6, PRR11, ARRB1, LRRC37B, NNMT, FOXP4, CYTH2, DCPS, AAGAB, GLI2, CASKIN2,
PSMD9, MINDY4, STAU1, UBE2V2, REEP4, RASSF7, PPCDC, ALDH3A2, PSMC5, COQ10A, PHC2, TTI1, PTP4A3, ACTL6A, PICALM, PLAT, TECPR1, POLR3K, ZNF395, ABHD11, ESD, TAB1, NELFB, FASTKD4, AP1G2,
COQ9, GABPB1, MTREX, NCF2, TTLL12, STARD8, CMTM7, THAP4, RMND1, SPAG5, R3HCC1, CASTOR1, GIT1, EFR3A, RCC1L, CDT1, ZC3HC1, NOL11, PBK, SENP3, WBP1L, MAPK8, ELOVL6, EPHB3, JAGN1,
PALLD, JARID2, MRNIP, TPX2, PTPN14, RETREG2, MTFP1, ARHGAP10, C9orf85, SHFL, CHCHD3, POP5, CYB561D2, MAP4, CYTH3, SH3RF3, SEPTIN8, DNMT1, EZR, E2F4, SLX1B, CCT7, MRPL15, CLSTN3, SEH1L,
EEPD1, POLRMT, BCL2L13, RHOF, UACA, RNF138, FAM168A, SERPINB1, SEC13, LRRC57, GEMIN6, PHF10, INPP4A, WDR62, ATG2A, CLNS1A, BMS1, POLR2B, CSTF3, PITHD1, CLSPN, CDIPT, CCDC28B, TMBIM1, INTS7

Gene list: BC-25-VR48_10uM
Dose=10uM, N-[(2R,6R)-2,6-dimethylpiperidin-4-yl]-4-(7-fluoro-1H-indol-3-yl)pyrimidin-2-amine, IKBKB inhibitor targeting IKBKB (Novartis, 57936179)
Link: https://pubchem.ncbi.nlm.nih.gov/compound/57936179
